Organism: Homo sapiens
Source: Enrichr library Sciplex Drug Perturbation Signatures 2025
Set type: genes differentially expressed after treatment with a drug or compound
Resource: https://jaspar.elixir.no/

Up-regulated or higher (499):
CLIP1, TMEM143, FASTKD4, BCL9L, MDM2, PLEKHB2, SVIL, LRRK1, ALDH3A1, XPO1, SPG7, DLGAP3, BRD1, DNAJC7, GNPDA1, NRCAM, GMEB1, EXOC4, PDE4B, REV3L, RPS2, DNAJC1, SFXN5, ROCK2, GPAT4,
MYO10, PPP6R3, MRTFA, GRB2, P4HA1, PRKCA, HSP90AA1, HSPD1, AOPEP, MAPK14, TUFM, LRIG1, NR2C2, BAZ2A, USP15, PRKD3, PALS2, GPC6, ZNF407, ADAM9, TRIO, ATAD2, MLXIPL, CPSF7, RSRP1,
NFIA, MYO19, NUP205, KANK2, IGF1R, ANTXR1, ZNF260, JADE2, TGOLN2, AP2S1, DNAJB6, MAGI3, FER, CYRIB, RBL1, CYP24A1, MYOF, LRP8, ZNF160, NPTN, CAPN2, MAP4K4, STAG2, BASP1, NUSAP1,
ETFA, WDR62, PRPF40A, PDSS2, SCFD2, GABRB3, TMPO, NHSL1, LYRM4, MCM6, IMMP2L, CELF1, CLIP4, PPFIA1, FOXRED2, KMT2A, STX8, LARP4, RPL32, BAZ1B, XPC, RPS4X, EMSY, SLIT3, CEP128,
RPS6, ITGB4, RELCH, PCSK5, DIDO1, RAB10, PBRM1, ZNF680, TBL1X, SON, ARHGAP18, CENPF, ANKRD11, PPP2R1B, EEIG1, HSDL2, ACOT11, RC3H1, NCAPG2, DHX29, THOC7, EIF4A1, MRPL4, SP100, PDLIM1,
CEP152, FGD4, KRT8, KRT19, SLC29A1, WDFY1, PFN1, RPS16, METTL8, CENPK, DYNLL1, UGDH, NUBPL, SMC3, UBXN4, RPL37A, ENOSF1, MPHOSPH8, NPLOC4, PRKDC, DIP2C, TSPAN14, RPL14, RASAL2, NUP62,
RNF216, CENPP, LRCH3, GRAMD1B, PLPP1, HP1BP3, FAF1, SPATS2L, STK39, NEO1, UBE2E1, ORAI1, PTPRA, WWC1, GSTP1, EEPD1, TAF3, KPNA3, VTI1A, PRRC2C, SSRP1, AP2A2, MED29, SLC22A5, HIF1A,
CEACAM6, SIPA1L3, ARHGAP11B, BLVRB, SNTB2, DGCR8, STAT5B, RBM47, RBFOX3, HMGCS1, ZBTB20, TMEM167A, DNM1, BRIP1, EFTUD2, ARMH3, TRIM56, UBL4A, FKBP5, KIRREL3, CTBP1, MYO1E, EIF4B, SMYD4, NACC1,
NBEA, PRIM1, VARS1, GORASP2, HSPB1, ABLIM1, JMJD1C, GCFC2, AKR1B10, ITPA, SLMAP, ANGEL2, ABCC2, FDPS, S100A10, OXR1, G6PC3, DYRK1A, AKR1C1, ITGB1, VAV3, SANBR, PKM, IGF2BP1, RTN3,
MAP2K5, RNF10, GSPT1, SRC, SFI1, YLPM1, PTK2, KRT18, ENO1, SCAF1, ZDHHC16, GAPDH, PITPNM2, GOLM1, BRI3BP, CSGALNACT1, DHX9, SPAG1, PLCH1, PCNA, ITCH, FBXW2, MEIS2, PPIB, DDOST,
LRRC8A, AFG2A, WDR35, TNPO2, LRP5, SLC39A6, POLA1, RSF1, IQCB1, TUBA1B, CPA6, RAD18, CAVIN1, SETD5, TNFAIP8, STIP1, SUPT20H, PPP2R5E, CYBC1, NR3C1, ZNF654, DIAPH1, ZNF106, MSL2, PIK3CB,
FANCA, FRAS1, MICAL3, CAP1, HECTD2, UXS1, PCYOX1, BANP, SCD, SSBP3, NIPBL, ZC3H8, ANP32A, BRCA1, SPSB1, AP3M1, CLASP1, SUMF2, SUFU, AHCYL2, MAGED1, NRF1, BBX, SLC25A15, PLCD3,
KATNBL1, AFF1, KLF13, AGAP1, CUEDC1, CNNM1, EPB41L4A, ACTR1A, NOL10, CACNA2D1, ATXN2, ARHGAP17, NUP155, STX7, SLC44A1, UEVLD, EZH1, GSE1, MYCBP2, NSRP1, MCM8, HSF1, PRKCI, PTGES3, IL22RA1,
DTL, THRB, SEPTIN7, TUBA1C, TNS3, SKP1, CNKSR3, RAD17, PDE1A, ZNF573, CEP89, SELENOS, MPHOSPH6, FLII, ARL4C, MAP7, TGIF1, AFG1L, TACC1, ELOVL6, PFKP, RAB3GAP1, PDIA6, GOLPH3L, NEDD4,
PRPF31, POGZ, UQCC1, IGF2R, SH3D19, MGST3, IKBKB, GOLGA8B, NIN, RTCB, KIFC3, PDCD11, SMAD3, DHDDS, MED27, ITPKC, GTF2F2, BLTP2, SDHB, BICD1, RPL8, NCAPD2, EGLN1, RAD9A, ZNF236,
USP25, CNOT1, FBXO11, SUMF1, TRIM9, SLC39A11, TTC17, RABGAP1L, ECPAS, FARS2, NCBP1, XRCC2, CKAP4, GDI2, RPS11, H2AZ1, FTL, LIN52, SLC25A43, FOXO3, NAT8, TNKS, HSP90AB1, ECI1, PCSK6,
ZKSCAN1, ITPRID2, ANKH, MPRIP, ADD2, NECTIN3, ANXA2, PACS2, COTL1, CYTH3, CCDC150, TMC5, TMCC1, GDE1, HNRNPA1, EIF2S3, BUD23, AHI1, NPRL3, NAP1L4, TBC1D4, SLC35F3, POLH, RSL1D1, THOC5,
NRG2, SLC3A2, EMC10, DYM, TIMELESS, KNTC1, GPX2, TPX2, IDE, ZNF292, YME1L1, ATOSA, PACS1, TPD52L1, EIF3A, NPAS2, TAPBP, ARHGAP35, SEC11A, TRIR, DSPP, TMTC2, LTBP1, ABTB3, AKR1C3,
CCDC125, MGST1, PALS1, HDAC4, ASCC2, LONP2, ATM, EYA4, SLC2A6, SUPT16H, FANCI, EPHB4, ITGAV, RRM2, IKBIP, AGTPBP1, COMMD1, PRDX1, LRBA, KRIT1, RNF213, TXNRD1, ARID4B, KIF1B, CLSTN1,
ABR, XRCC3, COX6B1, ELOVL5, RNF111, MKI67, EPRS1, PSMB7, DNAAF9, SETD7, TTLL10, HMGB1, ZYG11B, LIN54, PACSIN2, WNK1, ZNF217, ARB2A, METTL15, RNF217, POLR1A, S100A6, ALDH3A2, DHCR7

Down-regulated or lower (500):
MAP3K9, RHEB, SLC25A13, TFPI, SERF2, USP32, STRN3, ZNF518A, ZDHHC21, CDC42BPB, MARCHF6, SLC39A10, RIOK3, E2F3, MAP3K21, INO80, DAZAP2, PTEN, SVEP1, ZNF638, GOLGA4, ATP9B, HDLBP, USP36, USP34,
HOOK3, LPP, GRN, STYXL1, PDLIM5, NSD3, KRT81, NUMB, TAX1BP1, TNRC6B, MACROD2, HUWE1, GCNT2, WDR59, XRCC5, MEGF9, RPL19, SOS2, EEF2, NUCB1, CNNM2, HNRNPC, ARHGDIA, RREB1, CERS6,
CACNA1D, AKR1C2, PDE3A, POTEF, KYAT1, THSD4, ITFG2, APP, ZNF644, PIKFYVE, C2CD3, KDELR2, SREK1, SLC7A6, SPPL3, MFHAS1, RPL13A, SINHCAF, PARD3B, YES1, MECP2, ACBD6, HKDC1, ACACA, SRRM2,
ENAH, FN1, HSP90B1, MGLL, JUP, CCDC57, CREM, KDM4B, RAB1A, ORC4, PLCXD3, CAB39, CHST11, MRPL33, RAB5A, CYSTM1, KYNU, ARL15, RPS9, YAP1, LPGAT1, WWC3, PARD3, DHRS3, MYO1D,
YTHDF2, UBAP2, STK32B, RBM23, AFF4, USP54, TALDO1, EXOC2, ZSWIM6, ZMYM2, TLE1, CFDP1, CLMN, ANKRD44, NIPSNAP2, RAB7A, CAPNS1, UBE2R2, RPL23A, METTL16, WDR26, SESTD1, TTC28, RPL30, STK38,
CUX1, PUM3, BZW2, TM4SF1, ETF1, TANC2, REST, UTY, RERE, RAP1B, TCEA1, RPL18, P4HB, TAF15, PIK3CA, ACTN4, SSR2, SARAF, TBC1D22A, PSMC4, THADA, SPG11, ASPH, PAFAH1B1, SEPTIN6,
VEZT, MSRB3, RSU1, MICU1, TRPM7, PLAUR, VCAN, GLIS3, NUCKS1, MGAT5, HIBCH, CD44, MAP2K4, MZT2A, LLGL2, DNAJC2, SLC12A2, HM13, ZEB1, SND1, EEF2K, RPS29, CYB5B, MED13L, LAMB1,
TGFBI, SLC1A5, RPS18, CDC27, TBC1D8, CLU, RHPN2, METAP2, EFNA5, JARID2, USP33, GULP1, NCOA1, LNX1, ARHGEF3, KDM5A, FNBP4, GPATCH8, RNF13, ARFGEF2, DOCK1, CCDC91, TTC1, RNF19A, RAB2A,
ZFC3H1, ARHGAP5, ERBB3, BSG, KDELR1, KANSL1, SLTM, TAOK1, PTPN12, NBEAL1, YAF2, BIRC6, FNDC3A, SOS1, SEPTIN9, HMBOX1, GPCPD1, TPR, HSPA5, MAP3K2, PLCB4, ARHGEF28, ACSL3, CCAR1, PNPT1,
NBR1, SGMS1, FCGBP, CD151, NFAT5, CNTN1, PTP4A1, TMEM41A, UTRN, FAM20B, CLNS1A, GCC2, TPM4, MPG, DPY30, LRMDA, PDK4, EP300, FOXO1, ARHGAP32, RAP1GAP2, TXNDC11, WASL, RARRES1, PRKCE,
RHOBTB1, NSD2, RAB3GAP2, RPS17, PARP1, SHLD2, AKT3, STK24, KMT2C, RPS21, EVA1C, RRBP1, GTF2IRD1, RABEP1, ATRN, CREB3L2, IGSF11, AP2B1, PLD3, PTPRG, PEAK1, AVL9, CHD7, LARS2, SCFD1,
PCDH9, FAM13B, EXOC5, GDF15, PCNX1, NAP1L1, AKAP13, GPRC5A, WDR73, FAM114A1, DHX36, SLC38A2, PRPF3, OSGIN2, PDE8A, NIBAN2, POLG2, WAPL, PYGB, CATSPERB, NHS, GFPT1, NT5DC1, UBE2O, RBM26,
PHLPP1, PLA2G4A, LDAH, UBE2B, AEBP2, RALGAPA1, NLK, FGG, SYAP1, TMOD3, HIP1, PPARG, UBE4A, USP9X, MORF4L1, RBM39, FRMD3, AMOTL1, LIN28B, ELL2, FRMD4A, DOCK5, TRIM27, TFAP2A, USP8,
FHIT, SMYD3, ROBO1, MTUS1, PTPRM, HECW1, VWA8, SERINC5, SMAD2, PCLO, VPS54, SEMA3C, DENND4A, KIF18B, EPS8, SRFBP1, ADAM10, DIS3L2, MCM9, FBXW4, MAP4K3, DLGAP4, WSB1, CD81, CP,
TAGLN2, FBXL20, RBM3, IGFBP3, KNL1, NFE2L2, SUCLG1, SEL1L, ABCC3, NRG1, SEZ6L2, RIN3, COMMD10, EZR, BTBD9, RDX, SLC23A1, SETDB1, FBXW7, TULP4, NUFIP2, ATP2A2, ZC3HAV1, UBE2D2, TM4SF20,
PITPNA, NOSTRIN, CA12, PSEN1, OS9, QSER1, SCAF8, CAMK2D, USP7, TMED10, SMARCA4, COPA, KMT5B, KPNA6, RANBP17, FBXO17, MAGT1, LDLR, RPS7, OGDH, CYFIP1, PPP1R12A, EPHX1, KANSL3, UBE3A,
PDZD8, SUPT6H, SFTPA2, BICC1, LGALS12, PPP1CB, SBF2, PCED1B, DCAF10, MUC5AC, PPP1R12B, RPS19, SPAG9, RBMX, PPHLN1, BABAM2, PDE10A, WWP1, FAM149B1, PRKCSH, HDAC8, MIER1, MKLN1, SEC16A, ACER3,
OGA, THEM4, GRAMD1A, NBDY, CEMIP2, AVPI1, TMEM87A, RPS6KC1, COMT, PSMB3, MAP3K3, MUC5B, ADAM17, LIMCH1, PRC1, CBL, RPL37, XXYLT1, TM7SF3, MARK3, VPS53, LTAP1, CMIP, CCT4, FLNA,
AKAP12, EDN1, PBX1, YY1, MAVS, VMP1, TENT2, AUTS2, STRN, ATP2B1, NUDCD3, YIPF6, FNDC3B, PTPN2, STAT3, FBXL5, NRIP1, PDE7B, PAPPA, FA2H, MAP3K20, ARHGAP26, CDK8, FOXP1, R3HDM1,
PSD3, ATP7A, ATG3, PLOD2, SLC45A4, MFF, SSR1, DPM1, MYO18A, ERN1, SMG1, LANCL1, NUCB2, SLC7A5, KMT2E, POLR2A, RBL2, PTGR1, LITAF, DAPK1, SLC22A23, LGR4, PCM1, PCNT, FAT1

Gene list: A549 FULVESTRANT 100NM 24H
